Regulators of PD-1 expression in 68-41-Cas9
Mus musculus, BioGRID ORCS

T cell exhaustion is associated with high expression of PD-1|KO of hit genes leads to low PD-1 expression, suggesting the gene normally activates PD-1 expression, contributing to T cell exhaustion

Cells: 68-41-Cas9 (T cell)
Setup: Timecourse, 10 Days
Phenotype: protein/peptide accumulation
Library: Murine lentiviral gRNA library (version 1) (CRISPRn, knockout, Cas9)
Format: Pool, phenotype screen
Genes scored: 100
Analysis: FDR
Hit criterion: Score.1 (FDR) < 0.15
Study: Okada M (2017), PMID 28768188

Hits (42):
- Pdcd1 (programmed cell death 1): FDR 1.9e-05
- Paxip1 (PAX interacting (with transcription-activation domain) protein 1): FDR 0.00369
- Atxn7l3 (ataxin 7-like 3): FDR 0.00479
- Usp7 (ubiquitin specific peptidase 7): FDR 0.0102
- Fut8 (fucosyltransferase 8): FDR 0.0117
- Ankmy2 (ankyrin repeat and MYND domain containing 2): FDR 0.0119
- Lrig1 (leucine-rich repeats and immunoglobulin-like domains 1): FDR 0.0196
- Zfp738 (zinc finger protein 738): FDR 0.0412
- Dmtf1 (cyclin D binding myb like transcription factor 1): FDR 0.0471
- Taf4 (TATA-box binding protein associated factor 4): FDR 0.0538
- Btg2 (BTG anti-proliferation factor 2): FDR 0.0541
- Pdcl (phosducin-like): FDR 0.0548
- Trim23 (tripartite motif-containing 23): FDR 0.0563
- Hsh2d (hematopoietic SH2 domain containing): FDR 0.0573
- Eif3k (eukaryotic translation initiation factor 3, subunit K): FDR 0.0574
- Slc35c1 (solute carrier family 35, member C1): FDR 0.0659
- Zfp459 (zinc finger protein 459): FDR 0.0672
- Maf1 (MAF1 homolog, negative regulator of RNA polymerase III): FDR 0.0672
- Lztr1 (leucine-zipper-like transcriptional regulator, 1): FDR 0.0682
- Herc4 (hect domain and RLD 4): FDR 0.0683
- Fbxw14 (F-box and WD-40 domain protein 14): FDR 0.0694
- Gmds (GDP-mannose 4, 6-dehydratase): FDR 0.0695
- Zfp93 (zinc finger protein 93): FDR 0.0716
- Cd200r2 (Cd200 receptor 2): FDR 0.0725
- Uchl5 (ubiquitin carboxyl-terminal esterase L5): FDR 0.0739
- Erich4 (glutamate rich 4): FDR 0.0857
- Zscan2 (zinc finger and SCAN domain containing 2): FDR 0.0876
- Stag2 (STAG2 cohesin complex component): FDR 0.1
- Dmtf1l (cyclin D binding myb like transcription factor 1 like): FDR 0.101
- Kdelr1 (KDEL (Lys-Asp-Glu-Leu) endoplasmic reticulum protein retention receptor 1): FDR 0.103
- Cyrib (CYFIP related Rac1 interactor B): FDR 0.109
- Zfx (zinc finger protein X-linked): FDR 0.11
- Ccz1 (CCZ1 vacuolar protein trafficking and biogenesis associated): FDR 0.114
- Mettl2 (methyltransferase 2, methylcytidine): FDR 0.115
- Kmt2c (lysine (K)-specific methyltransferase 2C): FDR 0.13
- Mrgpra2a (MAS-related GPR, member A2A): FDR 0.133
- Epc2 (enhancer of polycomb homolog 2): FDR 0.139
- Git2 (GIT ArfGAP 2): FDR 0.143
- Tasp1 (taspase, threonine aspartase 1): FDR 0.145
- Tm9sf3 (transmembrane 9 superfamily member 3): FDR 0.145
- Gga3 (golgi associated, gamma adaptin ear containing, ARF binding protein 3): FDR 0.147
- Gfus (GDP-L-fucose synthase): FDR 0.15
